Organism: Homo sapiens
Source: CM4AI KOLF21J CRISPRi Gene Perturbation Atlas, Harmonizome

Up-regulated genes (274):
A3GALT2, ABCB11, ABCG1, ABCG4, ABR, ACVR1, ACY3, ADAM2, ADRA1B, AICDA, AJM1, AKAP13, AMZ1, ANGPTL3, ANKRD65, ANXA1, ANXA10, ANXA13, APOBEC3G, APOD, APTX, ARR3, ATP6V1C2, BAIAP2, BARX1,
BHLHA15, BSX, BTBD19, BTBD7, BTNL2, C11orf86, C19orf67, C1orf202, C5, C8orf74, C9orf57, CABP4, CALCA, CALHM2, CAPN14, CBLIF, CBY2, CCDC110, CCDC166, CCDC42, CCL27, CD1D, CD27, CD79A, CDH18,
CFAP74, CFI, CFP, CHMP7, CHORDC1, CLN5, CLRN1, CNTFR, CPNE8, CPZ, CRADD, CSF1, CTXN2, CTXND1, CXCR6, CYLC1, CYP26C1, DCAF4L1, DCLK2, DIP2C, DLEC1, DLK2, DUSP8, DYNAP, DYNLRB2,
EBF2, EFCAB12, EGR2, EHBP1, ELFN2, EMCN, ENTPD8, EP400, ERI1, ESYT2, F5, FATE1, FHL1, G0S2, GALNT15, GALNT2, GCNT3, GLS2, GMFG, GOLGA8H, GOLGA8K, GPN2, GPR33, GPR85, GPRC6A,
GRK1, GRM4, GSS, GTSF1, H1-8, H3C14, HBA1, HGD, HIGD1B, HKDC1, HNF1A, HOXC4, IL23R, IL3, IL37, IP6K1, ITGA11, ITGB7, KCNK2, KCNN4, KCNV1, KIF22, KLK11, KMT2D, KRT222,
LACC1, LARS2, LDOC1, LGALS3, LINC02798, LMO1, LOC114841035, LRRC61, LRRIQ3, LST1, LY6K, MAP1LC3C, MAPK8IP1, MB, MED13, MEP1B, MINDY4B, MOG, MRM1, MRPL37, MUC5B, MYBPC1, NKAP, NKX2-6, NLGN3,
NLRP10, NLRP5, NOD2, NOX1, NPAS4, NPIPB8, NPM2, NPNT, NR4A3, NRGN, NRN1, NT5C1B, NTRK1, NUPR1, OCM, OCSTAMP, OR13A1, OR1B1, OR7D2, OSTN, OTP, P2RY13, PACC1, PAFAH1B1, PASD1,
PCDHA3, PCDHB3, PCDHB9, PCDHGA12, PDYN, PGAM4, PHC3, PKP1, PLBD2, PLEKHG1, PLET1, PLK3, PMM1, POM121L2, POTEF, POTEJ, PRF1, PRR18, PRR4, PRSS53, PTCRA, PTGDR, PTH2, PTPRB, RAB27B,
RAB8B, RAD51AP2, RAET1E, REEP5, RGPD1, RHNO1, ROR2, RSPH6A, RUNX3, SACK1A, SDSL, SEC24D, SEMA3E, SH2D1B, SH2D6, SIAH3, SLC2A5, SLC30A9, SLC37A3, SLC45A2, SLC4A7, SLC6A19, SLC9A5, SLCO1B3, SMIM28,
SMIM40, SMYD5, SNX29, SOCS4, SOWAHB, SPATA45, SPINK9, SPOCK2, SRRM2, SST, STK17B, STRA8, TCAIM, TCF15, TEX29, TM4SF1, TMEM100, TMEM151A, TMEM238L, TMEM25, TMPPE, TMX1, TNFRSF18, TREX2, TSNAXIP1,
TSPAN8, TTC16, TTLL8, UBE2G2, UBR3, UCP1, UNC45A, UNCX, USP26, VMO1, VSIG10L2, WDR37, WDR97, WFDC1, XK, ZDHHC9, ZNF441, ZNF556, ZNF599, ZNF624, ZNF695, ZNF703, ZNF835, ZNF837

Silenced gene: FAM50A
